Experiment: MANCR experiment 260
Species: Homo sapiens
Database: LncRNA2Target, expression changes after lncRNA knockdown or overexpression

Genes that go up (145):
ABCB7, ABCC4, ADAMTS19, ADCY3, AK3, ALX3, ANKIB1, ARHGAP24, ARL2BPP10, ARSG, ASS1P10, AVL9, BMERB1, BTBD9, BTC, CAMKMT, CCDC18, CCDC61, CCNG1, CDIN1, CENPP, CMSS1, CMTM6, COA1, COL8A1,
CPED1, CTNNA1, CYP19A1, DIS3L2, DOCK2, ECT2, EDA, EFCAB11, FAH, FARS2, FBXW8, FECH, FHIT, FLNB, FRMD6, GALC, GINS4, GNL3L, GPAT2, H2AC13, H2BC13, H2BC15, HDAC8, HECW2, HIBCH,
HOXB-AS3, IFT38, IFT80, IL37, IMMP2L, ITGB1, ITGBL1, JAK1, KCNJ4, KLHL8, LAMP2, LINC01505, LINC01876, LINC03041, LPCAT1, LRRC37A2, LRRN3, MAN1A2, MAP2K1, MAP4K4, MED12L, MIR4435-2HG, MITD1, MTHFD1L, MTMR14,
NEK4, NT5DC1, NUF2, OLA1, OTUB2, OVOL1, PAFAH1B1, PAK3, PALM2AKAP2, PAN2, PARD3-DT, PBX4, PCED1CP, PIBF1, PIN4, PIR, PKP4, POU3F1, PPP2R3A, PPP2R3C, PRKG1, PRRG1, PTBP1P, PTPRM, RAD51B,
RBCK1, RBMS3, RGPD1, RIC8B, RN7SKP87, RNA5SP449, RNF141, RNF216, RPL23AP20, RPS6KC1, RSBN1, SCART1, SEC24B, SEMA3A, SLC10A7, SLC38A10, SLC41A2, SMIM20, SMYD3, SPECC1L, ST3GAL3, ST8SIA6, STAG2, STK3, STX18,
SUCO, SYNE2, TBC1D9, TDRD3, TRIM63, TRIO, TRMT10B, TTBK2, USP46, VPS13B, VRK2, WASF4P, WDR70, XPO5, XPO7, ZFAT, ZNF277, ZNF346, ZNF791, ZNHIT6

Genes that go down (98):
- PLCXD2-AS1 (PLCXD2 antisense RNA 1)
- SYT14 (synaptotagmin 14)
- CDC42BPG (CDC42 binding protein kinase gamma)
- SH2D3A (SH2 domain containing 3A)
- NUB1 (negative regulator of ubiquitin like proteins 1)
- HAPLN3 (hyaluronan and proteoglycan link protein 3)
- RNA5SP297 (RNA, 5S ribosomal pseudogene 297)
- TRIM26 (tripartite motif containing 26)
- F7 (coagulation factor VII)
- C2CD4A (C2 calcium dependent domain containing 4A)
- RPS5P3 (RPS5 pseudogene 3)
- LDLRAP1 (low density lipoprotein receptor adaptor protein 1)
- GPRC5A (G protein-coupled receptor class C group 5 member A)
- CLU (clusterin)
- ELF3 (E74 like ETS transcription factor 3)
- ARVCF (ARVCF delta catenin family member)
- AP1G2 (adaptor related protein complex 1 subunit gamma 2)
- KRT8 (keratin 8)
- AKAP1 (A-kinase anchoring protein 1)
- LINC02541 (long independently transcribed non-coding RNA 2541)
- GALM (galactose mutarotase)
- FOXN1 (forkhead box N1)
- PKP2 (plakophilin 2)
- ITGB2-AS1 (ITGB2 antisense RNA 1)
- TSPAN13 (tetraspanin 13)
- OSR2 (odd-skipped related transciption factor 2)
- ITGB2 (integrin subunit beta 2)
- SNPH (syntaphilin)
- PXDNL (peroxidasin like)
- COG3 (component of oligomeric golgi complex 3)
- RAB25 (RAB25, member RAS oncogene family)
- CALN1 (calneuron 1)
- FZD5 (frizzled class receptor 5)
- ANKEF1 (ankyrin repeat and EF-hand domain containing 1)
- CA13 (carbonic anhydrase 13)
- CPT1A (carnitine palmitoyltransferase 1A)
- MAPK8IP1 (mitogen-activated protein kinase 8 interacting protein 1)
- USP36 (ubiquitin specific peptidase 36)
- GMPR (guanosine monophosphate reductase)
- FOSL2 (FOS like 2, AP-1 transcription factor subunit)
- SLC12A2 (solute carrier family 12 member 2)
- TMX4 (thioredoxin related transmembrane protein 4)
- GLOD5 (glyoxalase domain containing 5)
- BATF2 (basic leucine zipper ATF-like transcription factor 2)
- ALG1L14P (ALG1 like 14, pseudogene)
- MTMR4 (myotubularin related protein 4)
- KRT7 (keratin 7)
- FGD4 (FYVE, RhoGEF and PH domain containing 4)
- DNAH2 (dynein axonemal heavy chain 2)
- GPR17 (G protein-coupled receptor 17)
- TTC39A (tetratricopeptide repeat domain 39A)
- TFG (trafficking from ER to golgi regulator)
- FOXO6 (forkhead box O6)
- CRABP2 (cellular retinoic acid binding protein 2)
- GRB7 (growth factor receptor bound protein 7)
- RPL23AP25 (ribosomal protein L23a pseudogene 25)
- FAM229B (family with sequence similarity 229 member B)
- CMAS (cytidine monophosphate N-acetylneuraminic acid synthetase)
- KCNAB2 (potassium voltage-gated channel subfamily A regulatory beta subunit 2)
- CNOT11 (CCR4-NOT transcription complex subunit 11)
- GAK (cyclin G associated kinase)
- SCG3 (secretogranin III)
- KRT18P6 (keratin 18 pseudogene 6)
- RASSF6 (Ras association domain family member 6)
- ARHGEF5 (Rho guanine nucleotide exchange factor 5)
- EPS15 (epidermal growth factor receptor pathway substrate 15)
- TOR1AIP1 (torsin 1A interacting protein 1)
- EFNA1 (ephrin A1)
- SDR16C5 (short chain dehydrogenase/reductase family 16C member 5)
- RAB19 (RAB19, member RAS oncogene family)
- TNK1 (tyrosine kinase non receptor 1)
- LINC02580 (long independently transcribed non-coding RNA 2580)
- ZFP36 (ZFP36 zinc finger CCCH-type)
- MAGEB16 (MAGE family member B16)
- HMGB1P41 (high mobility group box 1 pseudogene 41)
- TSPYL4 (TSPY like 4)
- TTC5 (tetratricopeptide repeat domain 5)
- DOK7 (docking protein 7)
- MIR647 (microRNA 647)
- SCARF2 (scavenger receptor class F member 2)
- NMB (neuromedin B)
- ATP1B2 (ATPase Na+/K+ transporting subunit beta 2)
- TRIM10 (tripartite motif containing 10)
- KRT18P18 (keratin 18 pseudogene 18)
- C2CD2 (C2 calcium dependent domain containing 2)
- RNU6-315P (RNA, U6 small nuclear 315, pseudogene)
- SNAPC4 (small nuclear RNA activating complex polypeptide 4)
- RNU6-621P (RNA, U6 small nuclear 621, pseudogene)
- EFCAB7 (EF-hand calcium binding domain 7)
- HMGN1P7 (high mobility group nucleosome binding domain 1 pseudogene 7)
- FBXO31 (F-box protein 31)
- GOLGB1 (golgin B1)
- ATG2B (autophagy related 2B)
- RNU7-79P (RNA, U7 small nuclear 79 pseudogene)
- AP1S3 (adaptor related protein complex 1 subunit sigma 3)
- USP2 (ubiquitin specific peptidase 2)
- AMIGO1 (adhesion molecule with Ig like domain 1)
- MMP15 (matrix metallopeptidase 15)
